# K562 CURCUMIN 10UM 24H

Organism: Homo sapiens
Source: Enrichr library Sciplex Drug Perturbation Signatures 2025
Set type: genes differentially expressed after treatment with a drug or compound
Resource: https://jaspar.elixir.no/

Up-regulated or higher (500):
ABCC1, ABI1, ACACA, ACBD3, ACER3, ACOT9, ACTG1, ACTR3C, ACVR1, ADAM17, ADAMTS14, ADAMTS6, ADGRB3, ADNP, AFF1, AFTPH, AGAP1, AIG1, AK1, AK8, AKAP9, ANAPC1, ANAPC5, ANGPT1, ANK3,
ANKRD17, ANKRD28, APPBP2, ARFGEF1, ARID2, ARID4B, ASH1L, ASH2L, ATE1, ATG7, ATP1A4, ATP1B3, AURKA, BANP, BBS4, BCAT1, BCL2L1, BCR, BDP1, BET1, BICD1, BLOC1S6, BLTP2, BMPR1A, BNIP3L,
BORCS5, BPTF, BRIP1, BSG, BTAF1, BUB1, C1RL, CA8, CAB39, CAMSAP1, CAPN7, CAPZA1, CARD11, CASK, CBL, CBR4, CCAR1, CCDC57, CCDC88A, CCNK, CCSER2, CDC14A, CDC42, CDK5RAP1, CELF1,
CELF2, CEP89, CFAP161, CHD6, CHD7, CHIC2, CHORDC1, CHST11, CHTF8, CIRSR, CLCN7, CLEC16A, CMC4, CMIP, COCH, COG5, COMMD1, COMT, COP1, COX5A, COX6A1, CPNE8, CPPED1, CREB1, CREB5,
CREM, CRPPA, CSPP1, CTSD, CTTN, CUX1, CYTH3, DAPK1, DDX56, DECR1, DENND4A, DENND5A, DENR, DGCR2, DGKZ, DHDDS, DHX36, DMD, DNAJA1, DNAJC1, DNAJC16, DNAJC2, DNPEP, DOCK11, DOCK2,
DSCAM, DTNBP1, DYNC1I2, DYRK1A, E2F3, E2F6, EDEM3, EEF2, EIF3B, ELOVL5, ELOVL6, EMC1, EML2, ENSA, EPB41, EPS15, ERC1, ETF1, EXTL2, EYA3, FADS2, FAM13B, FAM222B, FARP2, FBXL13,
FBXL4, FER, FLOT1, FNBP1, FNDC3B, FRMD3, FTL, GALK2, GANAB, GATA2, GATAD2A, GFOD1, GIT2, GLB1, GLG1, GMCL1, GNAQ, GNGT1, GOLM2, GOLPH3, GOPC, GPD2, GSE1, GTF3C2, HACD3,
HBS1L, HDAC4, HEATR1, HECTD4, HEPH, HERC4, HIVEP1, HNRNPM, HS2ST1, HS3ST3A1, IARS1, IER2, IGF2BP2, IGSF1, IKZF1, IL6ST, INTS6, INVS, IPO11, IST1, ITGA5, IWS1, KATNA1, KATNIP, KDM5B,
KIAA0232, KIF13A, KIF1B, KIF5A, KLHL15, KPNA4, KPNB1, KRT18, KYAT1, LARP1, LATS1, LCORL, LDLRAD3, LNPEP, LRBA, LRIG2, LRRC61, LSM1, LUZP1, MAML2, MAP2K5, MAP3K2, MAP3K7, MAPK1, MAPK8,
MAPK8IP3, MAPRE2, MARCHF5, MARK2, MBNL1, MBNL2, MBTD1, MED13L, MED15, MED23, MED27, MEGF9, MEIOB, METAP2, METTL15, MFSD12, MINDY3, MON2, MRPL4, MRPS21, MRTFA, MRTO4, MTCL2, MTDH, MXI1,
MYLIP, MYO18B, MYO19, MYO1E, MYO9B, NASP, NAV1, NCAM2, NCOA6, NDUFS1, NFAT5, NFATC2IP, NFATC3, NGLY1, NKTR, NLK, NOP58, NQO1, NSD3, NSRP1, NT5C2, NT5DC3, NUDT19, NUP153, NUP98,
OCIAD1, OLA1, OSBP2, PARP1, PCDH9, PCDHB16, PDCD2, PDE11A, PDE4D, PDE8A, PDIA6, PEAK1, PEX14, PHACTR4, PHKB, PHTF2, PIAS1, PIBF1, PIGN, PIP4K2A, PKM, PKN1, PKN2, PLD3, PLEC,
PMEPA1, PNPT1, POFUT4, POGZ, POM121C, POU2F1, PPIL2, PPP1R12B, PPP2R5C, PPP3CC, PRAME, PRELID2, PRKAR2A, PRKCB, PROSER3, PRPF38A, PRR14L, PSMA1, PSMB7, PSMD11, PTBP3, PTGES2, PTPN18, R3HDM1, RAB11FIP1,
RAB28, RANBP2, RAP1A, RASSF3, RB1CC1, RCSD1, RELCH, RERG, REV1, RFC3, RFX2, RLF, RNF111, RNF130, RNF213, RNF217, RNF24, RPL13A, RPL18, RPL31, RPN1, RPRD1A, RPS10, RPS6KA3, RPTOR,
RSBN1L, RSL1D1, RTN4, SAMD4B, SAMD8, SASH1, SCAF11, SCARB1, SCD, SCLT1, SCMH1, SDCCAG8, SDHB, SEPTIN11, SERINC3, SERPINA2, SERPINB6, SETD5, SF1, SFI1, SIK3, SIRAL2, SLC25A33, SLC27A2, SLC2A13,
SLC30A7, SLC33A1, SLC35E1, SLC35F5, SLC38A1, SLC38A2, SLC38A9, SLC39A11, SLC40A1, SLC7A5, SMARCC2, SMG1, SMG6, SNX8, SNX9, SORCS1, SORT1, SPAG9, SPC25, SPIRE1, SPPL2A, SPTBN1, SQSTM1, SRGN, SRPK2,
SRRM1, SSR2, ST3GAL2, STX12, STX6, STXBP4, STXBP5, SUGP2, SUMO1, SUMO2, SUPT3H, SUSD1, TAF1D, TAX1BP1, TBC1D5, TBL1X, TBPL1, TCERG1, TCF12, TEAD1, TET1, TFPI, TGFB1, THRAP3, TLN1,
TM9SF4, TMED5, TMEM120B, TMEM135, TMEM168, TMEM50A, TMEM94, TMOD3, TNFRSF8, TNPO2, TNPO3, TNRC18, TOP2B, TOR1B, TPX2, TRAK1, TRIM13, TRNAU1AP, TRPC1, TSPAN5, TTBK2, TTC27, TTC3, TTI2, TUBA1C,
TXNRD1, TYK2, UBAC2, UBE2D2, UBE2G1, UBE2G2, UBE2H, UBE2N, UBE3C, UEVLD, UIMC1, UQCRC2, URB1, USP25, USP47, USP54, USP6NL, VAPA, VASP, VCL, VCP, VEGFA, VKORC1L1, VPS26C, VTA1,
WAPL, WASF1, WASL, WDPCP, WDR33, WDR36, WT1, XPO1, XPO5, XRN1, YARS1, YWHAE, ZC3HAV1, ZCCHC7, ZDHHC17, ZEB2, ZFC3H1, ZFP64, ZFPM2, ZMIZ1, ZMPSTE24, ZMYM4, ZNF124, ZNF251, ZNF518A

Down-regulated or lower (498):
AARS1, ABCA3, ABCB10, ABHD18, ABHD3, ABL1, ABL2, ACSL3, ACTN4, ADARB1, ADGRV1, AGO4, ALDH1A2, ALG13, ANK1, AP2B1, AP2M1, AP2S1, AP3B1, ARB2A, ARHGAP15, ARHGAP24, ARHGAP6, ARID1B, ARL15,
ARL5A, ASCC3, ATF5, ATF7IP2, ATP2A3, ATP2C1, ATP5MG, ATP6V1H, AVL9, BAZ1A, BAZ1B, BIRC6, BMAL2, BMP2K, BRAF, BRWD1, BTF3L4, BTG3, CALR, CAPRIN1, CCM2, CD151, CD58, CDC42SE2, CDC45,
CDCA2, CDK6, CDKAL1, CEP295, CERT1, CHCHD3, CKAP5, CLASP2, CLSPN, CLTCL1, CMSS1, CMTR1, COMMD10, COPS5, CORO2A, COX7C, COX8A, CPEB1, CPED1, CR1L, CRKL, CSE1L, CSMD1, CSNK1D, CSTPP1,
CTBP2, CTDSPL, CYB561, DBT, DCAF10, DDX50, DENND1A, DENND1B, DHX37, DLG5, DMAC2L, DNAJC10, DNAJC11, DNMT1, DSG2, DST, DYNC1LI2, DYNLL1, EEF1B2, EEF1D, EGFL7, EIF4E, EIF4EBP2, EIF4G1, EIF4G3,
ENO1, ENOSF1, ENOX2, ENTPD5, EPRS1, ERI3, ESF1, ESR1, ESRRB, ESYT2, EXOC4, EXT1, EXT2, FAM117A, FAM178B, FANCD2, FAU, FBXO42, FBXW7, FCHSD2, FDFT1, FDPS, FHIT, FLNA, FNBP4,
FOXK2, FRS2, FXN, G3BP1, GABRE, GALNT10, GAPVD1, GATA1, GBE1, GCC2, GLYR1, GNB1, GPAT4, GPATCH8, GPSM2, GSTP1, GULP1, GXYLT1, H2AZ2, H2BC5, HADHA, HBA2, HERC1, HERC2, HIPK2,
HIVEP3, HLCS, HLTF, HMGA1, HMGCR, HMGCS1, HNRNPA1, HNRNPC, HNRNPH1, HNRNPU, HOOK3, HP1BP3, HSP90AA1, HSP90AB1, HSP90B1, HSPA5, HYCC1, ICA1, IGF2BP3, IGF2R, IMMP2L, IQCB1, IQGAP1, IQGAP2, ITFG2,
ITGB1, ITGB3BP, JAK1, JARID2, JMJD1C, KANSL1, KCNK1, KDM2A, KDM5A, KHDC4, KIF20B, KLHL22, KMT2A, KMT2E, KMT5B, KNL1, KNTC1, KRIT1, L2HGDH, LCMT1, LDAH, LDLR, LIMS1, LOC112694756, LRIG1,
LRPPRC, LSM14A, LTBP1, LY6E, LYN, MACF1, MAP3K5, MAP4, MAP4K3, MAP7, MARCHF3, MARCHF6, MARK3, MBD5, MBOAT2, MCAM, MCCC2, MCM10, MCM7, MCU, MDM2, MEF2C, MEIS2, METTL2A, MFN2,
MGRN1, MKNK1, MLLT10, MMAB, MOB1B, MORF4L2, MPZL1, MRPL3, MSI2, MTHFR, MTRFR, MUSK, MVD, MYB, MYCBP2, MYL6, MYO1D, MYO6, MYO9A, NALF1, NAP1L1, NAP1L4, NCAPG, NCOA2, NCOA3,
NDUFA10, NDUFAB1, NDUFV1, NEDD4L, NF1, NFIA, NHP2, NIN, NLN, NMU, NOL9, NPM1, NPRL3, NQO2, NR6A1, NSD1, NSMCE2, NSUN4, NUCKS1, NUMB, NUP160, NUP43, ORC4, OSBPL3, OSBPL6,
OXCT1, P4HA1, PABPC1, PAFAH1B1, PAICS, PARD3B, PARK7, PBRM1, PCMT1, PCNX4, PDCD10, PDE4A, PDIA4, PDSS2, PDXDC1, PFKFB3, PGPEP1, PHF19, PHLPP1, PHTF1, PI4KA, PICALM, PIK3R4, PITX1, POFUT1,
POLA2, POLR1A, PPARD, PPFIA1, PPIB, PPIP5K2, PPM1H, PPP1R14C, PPP1R21, PPP2R5E, PRIM2, PRKCSH, PRKRIP1, PRR12, PRRC2C, PSMD1, PSMD8, PTGES3, PTH2R, PUS7, QSER1, R3HDM2, RAB21, RAB3GAP1, RAI1,
RAPGEF1, RBBP4, RBM15, RBM33, RBM6, RCC1, RELN, REPS1, RESF1, REST, REV3L, RHBDD1, RHBDD2, RHD, RICTOR, RNASE3, RNF138, ROCK2, RORA, RPAP2, RPL15, RPL19, RPL23, RPL28, RPL30,
RPL36, RPL37, RPL37A, RPL7, RPL7A, RPLP1, RPRD2, RPS11, RPS12, RPS19, RPS2, RPS3, RPS8, RPSA, S100PBP, SBF2, SCAI, SCAP, SCFD1, SCFD2, SDF4, SEC24B, SEC31A, SEC63, SEMA3C,
SERINC5, SET, SFMBT2, SFPQ, SFTPA2, SGMS1, SIPA1L3, SLC19A1, SLC25A13, SLC25A37, SLC2A3, SLC35B4, SLC6A4, SLC6A8, SLMAP, SMAD2, SMARCAD1, SMARCC1, SMARCD1, SMC3, SNRPB, SNX14, SORBS1, SPG11, SPTA1,
SREBF2, SRRM2, SRSF3, SRSF4, ST3GAL3, ST8SIA6, STAG2, STAT5A, STRN, STX18, SULF2, SUMF1, SUN1, TACC3, TAF1, TANC2, TAOK1, TASOR, TBC1D15, TBC1D22A, TBC1D32, TBCA, TCF20, TET3, TFCP2,
TGFBR3, THADA, TIAM2, TIMP1, TLE5, TM2D1, TMBIM6, TMEM116, TMEM87A, TMOD1, TPI1, TRAM2, TRPC4AP, TSC22D2, TTC7B, TTLL12, TUBA1B, TUBB, TVP23B, TXNIP, TYMS, TYW1, TYW1B, UBA6, UBE2L3,
UBL4A, UBR1, UBR2, UBR5, UBXN2A, UPF1, UPF2, UQCC1, USP15, USP32, UTP18, UTP6, VAC14, VDAC1, VPS13C, VPS13D, VPS35L, VPS53, VPS72, VWA8, WARS1, WDR70, WSB1, WWC2, WWOX,
WWP2, XPNPEP3, XPO4, XRCC4, YES1, YIPF4, YTHDF2, YY1, YY1AP1, ZBTB20, ZBTB5, ZC3H4, ZCCHC14, ZDHHC14, ZFAND3, ZMYND8, ZNF121, ZNF207, ZNF280D, ZNF292, ZNF445, ZRANB2, ZYG11A
